Organism: Mus musculus
Source: Enrichr library RNAseq Automatic GEO Signatures Mouse
Set type: genes differentially expressed between conditions of a GEO RNA-seq study

Up-regulated or higher (250):
2010003K11Rik, Abcc9, Adam8, Adamts10, Adamts15, Adamts5, Adamts9, Adamtsl2, Adamtsl3, Aebp1, Ahnak, Ahnak2, Antxr1, Anxa2, Apaf1, Arhgap22, Armcx2, Armcx3, Art4, Atp10a, Atp8b2, Aurkb, BC034090, Bex3, Bgn,
Bicc1, Btg2, C1qtnf7, C7, Ca13, Capg, Casp12, Casp4, Ccdc120, Ccdc198, Ccdc3, Ccdc80, Ccl19, Ccr1, Ccr2, Cd34, Cd63, Cd9, Cdkn2c, Cfap69, Chpf, Chst11, Clec4n, Clec7a, Clip2,
Clmp, Col14a1, Col1a1, Col1a2, Col3a1, Col4a5, Col5a2, Col6a1, Col6a2, Col6a3, Col6a5, Cpxm1, Cpxm2, Crispld2, Ctnnal1, Cx3cl1, Cx3cr1, Cyba, Cygb, Cyp1b1, Dbn1, Ddit4l, Ddr1, Dhrs9, Dkk3,
Dntt, Dpt, Dtx3, Ehd2, Ehf, Elf3, Emilin1, Eml6, Emp1, Emp2, Epcam, Epha3, Espl1, Evc2, F13a1, Fam180a, Fbn1, Fbn2, Fermt1, Fmo2, Frem1, Frzb, Fxyd5, Gabra3, Galnt3,
Gdf10, Ggt5, Glis3, Gm21680, Gm6493, Golph3l, Gpnmb, Gpr153, Gpx3, Gsn, H1f5, H2bc11, H2bc15, H3c10, H3c11, H3c3, H4c11, H4c12, Hamp, Hand2, Havcr2, Htra1, Htra3, Ifi27l2a, Igsf10,
Il10rb, Ints6l, Irf8, Itga6, Itgax, Itgb8, Itgbl1, Kcne3, Kcnj8, Kif12, Lama2, Lamc2, Lbh, Lgals3, Lgi2, Lrtm2, Ltbp3, Lum, Ly9, Lynx1, Map4k4, Mctp1, Mfge8, Mmp2, Mmp7,
Mrc2, Ms4a7, Myo5a, Myof, Ncam1, Ncapg2, Ndrg1, Npdc1, Ntrk2, Obsl1, Olfml3, Osmr, Pak6, Pamr1, Parp8, Pcdh7, Pcdh9, Pdgfra, Pdgfrb, Pf4, Pi16, Pak1, Plek, Plod2, Pls1,
Plscr1, Plxdc2, Ppp1r9b, Mbp, Prom1, Ptgfrn, Ptgir, Ptk7, Ptpn13, Ptpro, Pmp22, Pygb, Rab7b, Rap1gap, Rbms3, Rnf145, Rnf150, Robo1, Robo2, S100a4, Scn7a, Scube1, Sema5a, Sema6b, Septin11,
Serpinh1, Setbp1, Sfrp1, Spp1, Smoc2, Smox, Sparcl1, Spats2l, Spint1, Spon1, Src, Ssbp4, Ssh3, St14, St6galnac4, Steap2, Suco, Sulf1, Svep1, Sybu, Syt7, Sytl5, Tagln2, Tbx20, Tcaf1,
Tgfbi, Thbs2, Thsd7a, Timp2, Tlr13, Tmed3, Tmem43, Tmsb10, Tnip2, Tns3, Tnxb, Trdmt1, Trim47, Tspan8, Tspyl2, Uap1l1, Unc5b, Vcam1, Vim, Vsig10, Wt1, Zfp113, Zfp462, Zfp719, Zfpm2

Down-regulated or lower (250):
Hsd11b1, Mup14, Ca3, Blvrb, Mup11, Serpine2, C2cd2, Ttyh2, Gm13880, Nelfcd, Larp1b, Pgam1, Cyp2d9, Rpusd3, Etnk2, Med12l, Cyp2d22, Cltb, Cat, Rmi2, Slc25a21, Vars2, Proser2, Cd63-ps, Tsc22d1,
Mup-ps16, Plekhb1, Cox15, Epb41l4b, Klhl5, Bbox1, Ccdc171, Epha5, Ell2, Atpaf2, Arhgef9, Msra, Cfhr3, Ptprt, Mup1, Lmbrd2, Cyp51, Shmt2, Ankrd33b, Amy1, Abcb10, Afm, Bri3bp, Hhip, Aco1,
Cyb5b, Kdr, Nat10, Slc25a16, Hmgcs1, Pcdh18, Abcc2, Piezo2, Alox8, Slco1a1, Rfc5, Eml5, Pafah2, Cyp2c50, Gtpbp4-ps1, Kcnb1, Sort1, Eaf2, Ihh, Gstp1, Trit1, Ciapin1, Dpy19l3, Nr2c1, Slc2a2,
Ugt1a6b, Dnaja3, Nfu1, RP23-64O4.3, Ola1, Grsf1, Gpt2, Ehd3, Mup-ps7, Cib2, Rec8, Cyp4v3, Tbcel, Mup12, Alpl, Sil1, Slc26a1, Ca1, C1rl, Igf2r, Tcaim, Tgfbrap1, Sephs2, Tspan33, Asl,
Cyp2f2, Letm1, Myo6, Nr3c2, Sardh, Nfx1, Abhd18, Dll1, Trhde, Hjurp, Psd3, Sfmbt1, Phyh, Pipox, Clic5, E130308A19Rik, Alas2, Gpt, Abcg2, Bpnt1, 5730455P16Rik, Dlst, Plcb1, Sult5a1, Nmnat3,
Zfand4, Cyp2c37, Tsc22d3, Adrb3, Abcd3, Gna14, Erbb4, Rsrc1, Arhgef37, Clstn3, Hsd3b5, Prkaa2, Rassf3, Eif5a, Mocs1, Slc35d2, Mup7, Gm8473, Ces2c, Tmem63a, Chad, BC005561, Selenbp2, Ppa2, Fras1,
Pex16, Plcg1, Ephx2, Slc25a17, Washc1, Aldh7a1, Fnip2, Zc2hc1c, Hsd17b7, Htra4, Aldh5a1, Acox2, Wbp1, Nat8f5, Slc13a2, Gldc, Slc22a28, Abhd15, Mmp19, Tmx2, Mmab, Cpt1b, Exph5, Ptprd, Cyp2d10,
Cyp2c54, Entpd5, Zfp982, Mup8, Cyp2a5, Adra1a, Obp2a, Prxl2b, Cyp2u1, Lect2, Ugt3a2, Gm4956, Fam47e, Impg2, Esrrg, Fsaf1, Kcnk5, Prep, Ttr, mt-Co1, Sdr9c7, Susd4, Slc2a5, Aqp4, Serpina1c,
Gfm1, Antxr2, Egfem1, Colec10, Bdh2, Aox1, Cyp2c29, Mgmt, Ubap1, Capn10, Tec, Emc1, Cadm4, Gpd1, Dhdh, Nat8, Cyp7b1, Ugdh, Tigit, Lrp12, Ppp1r9a, Mup16, Hoga1, Lactb2, Mup3,
Ugt2b38, Trmt9b, Lama3, Tmem243, Gm3973, Aadat, Nars2, Cyp2c53-ps, Pitx3, Tpmt, Usp10, Ugt1a6a, Ugt3a1, Elovl3, Ghr, Ttc39c, Srgap3, Mup2, Akr1d1, H2-Q10, Slc22a15, Ptprb, Zdhhc4, Pecr, Cyp4a12b

Gene set: Animal Acute-On-Chronic Alcoholic Ddc GSE119953 4
Study: GSE119953
